Gene list: Elagolix sodium_NCI-H1573
Species: Homo sapiens
Database: Harmonizome dataset Tahoe Therapeutics Tahoe 100M Perturbation Atlas
Description: Elagolix sodium perturbation in NCI-H1573 cell line (Tahoe Therapeutics)
Set type: drug perturbation
Association: gene-drug perturbation associations by differential expression of gene following drug perturbation
Measurement: gene expression by RNA-seq

Increased expression (100):
EGFR, NDRG1, THSD4, CEMIP, SRRM2, MCL1, LOC112694756, CAV2, PLEC, GRB10, GPRC5A, MSN, AKAP12, FNDC3B, SCEL, IGFBP3, STC1, ACTG1, SLCO4A1, BCAR3, CALM1, FAM13A, GNPDA1, FLNB, KCNMA1,
ITGB1, NTSR1, HSPA8, KRT7, MACF1, TPM4, POTEF, CAV1, SMAD3, CEACAM5, ACTN1, ANKRD11, ARRDC3, VEGFA, AKAP13, PTPN12, FBXL5, DDIT4, PSD3, DOCK4, PPFIBP1, MAP4K4, MPRIP, MAP3K20, SMTN,
SERPINE2, TPM3, MYH9, HSP90AA1, FLNA, BCL9L, PITPNC1, RAPGEF2, SF3B1, TANC2, NFKBIA, RPS3, HERPUD1, ENO2, CYP24A1, ACSL3, RAI14, ABCC3, DSPP, ITGA6, HLA-C, MKNK2, PARD3, TNIP1, ANXA1,
SHANK2, SRSF5, HECTD1, LPP, CXCL8, LAMB3, PCBP2, AHNAK2, MBOAT2, RPL3, DIAPH1, STC2, DYNC2I1, FMNL2, ANGPTL4, RNF149, CMIP, PDGFC, PPP1R15A, GSAP, FN1, KMT2D, ZNF185, EPHA2, SLK

Decreased expression (100):
GAPDH, TXNRD1, DSCAM, TPT1, STAT1, OSMR, LRP1B, NAMPT, HSP90B1, PTGS2, SEMA3C, SPAG9, CANX, H1-0, PPFIA1, ELL2, NABP1, USP34, HSPA5, TOP1, PGK1, ABLIM1, ARIH1, TBC1D22A, ERO1A,
JMJD1C, RICTOR, LMO7, ZC3H11A, NSUN6, ASH1L, RPS24, RAB1A, AGO2, PPP6R3, EIF1, DNAJC3, TMTC2, ANKRD12, AKR1C1, HLA-B, PATJ, AHNAK, BLZF1, SCLT1, ANKRD10, BRWD3, PAPOLA, CES1, FTH1,
SP100, RBM39, MGST1, GM2A, OGA, ARL6IP1, RAP1B, VOPP1, SENP5, BRWD1, MKI67, SCD, HNRNPU, RPS6, FZR1, RPS25, TES, UBE2D3, KDM3A, RAB10, ARHGAP5, LRCH3, RPLP1, RUNX1, ANKHD1,
FTL, DDX17, RPL4, UBC, TMSB10, ZFAND6, RPLP0, RPS23, VCL, SLC38A1, NGLY1, ZBTB20, PNRC1, RAD21, RALGAPA1, CPEB2, WSB1, BMAL2, PTMA, TJP1, NFE2L2, TAOK1, ITFG1, RBBP6, SOD2
